Organism: Homo sapiens
Source: Harmonizome dataset CM4AI KOLF21J CRISPRi Gene Perturbation Atlas
Set type: gene perturbation
Association: gene-gene perturbation associations by differential expression of gene A following perturbation of gene B
Measurement: gene expression by RNA-seq

Increased expression (233):
SVEP1 FGF23 COLEC10 KLRK1 RSPH6A SPINK6 NANOS2 DNASE1L2 MUC1 ELMO3 PEAR1 ALS2 ST13 CD96 PCDHA6 PCDHA3 OR2A1 OR2A25 ARHGDIG P2RY6 MS4A6E NTRK2 TSSK4 MYT1L UPK3B
PTH2 PAX3 S100A1 MUC20 BFSP2 DIO3 CPLX4 HLA-DPA1 CHRNB3 RNF39 NMUR2 CHRNA10 ZNF804A KYNU NEUROG3 FAM90A1 SIGLEC9 TRIM72 SERF1A RFPL3 ASMT NRROS ARSI TNFRSF9 ETNK1
FAM229A TOP2A ADAMTSL4-AS2 RSU1 KRT80 C9orf43 LMNTD2 NEURL3 PROZ FCMR ZNF441 OR52E5 PCP4L1 IMPG1 TRPC7 MCHR1 IFT70A GREP1 PEAK3 C13orf42 CFAP100 MARCHF10 GASK1B LOC122539214 CFAP65
OTOF RAG1 REP15 NDP SIM2 NR1I2 LDHAL6A C3orf80 AXDND1 HPR MAG VSX2 CHRD TFPI IFIT2 SCRT1 OR2A12 GYG2 DLK1 IL16 LRRC73 BARX1 S100G NHSL1 BMI1
AWAT1 TLR5 HAPLN2 PTPRQ OR56A4 STAMBPL1 ADAMDEC1 TIGD3 MAP3K19 GOLGA6B ADAM8 SLC6A17 FAM177B SLC11A1 SLAIN1 C11orf96 RAD51AP2 ARL15 CMTM5 MBOAT4 SPG11 ATP6V0A4 GNA15 RNF112 BCL6B
CCDC175 LCNL1 CDH15 CD248 UBAC2 NR5A1 PRSS37 INSM1 LHX2 SERPINB8 KCNA5 ARHGAP40 FAM151A LIF SIGLEC15 NLGN1 GABRR1 COX6A2 FIBIN TBXA2R PCDHGA3 ILDR2 SVOP MSRA ITGB3
CHST11 NICN1 PCDHGA12 AOC1 SYTL5 ANKRD2 TSKS LIMK1 ITPKA LRRC74B FGF17 FGF18 MST1R AHSG SOX30 TMEM184A RASGRF1 GPRASP1 IRX1 IRX4 CD109 ASCL1 PRCD HNRNPH1 ZNF534
C5AR2 ABCA10 PIK3C2G PTGDS MAPK11 DDX4 ABHD1 ZC2HC1B ACKR1 OGDH GALNT17 MAP3K20 NALF2 C1QTNF3 TP53INP1 DNAJC14 KHDRBS2 BICRAL GUK1 ZNF394 CLSTN2 ETS1 NLGN4X HROB EPHB4
FMNL2 PCBP2 TMEM132B AK4 LRRC75A RFTN2 ERG H3C11 C19orf44 FIG4 AMOTL2 FRS2 CSPP1 ENTPD1 TMEM132A CYP1B1 PRKD3 TEAD4 CRELD1 TDRD3 EDRF1 SLC26A11 WDR73 CRCP XRN1
REPS2 FAT3 CCDC91 BAG6 ATG2B FANCB ZNF846 ZFP64

Decreased expression (169):
MED18, HS3ST1, WDR55, PLSCR2, EEF1E1, SLC24A3, UBE2M, NR2C2, ZFYVE19, MYPOP, RHOT1, FEZF1, STAC3, ZNF610, ALDH1A1, ZC3H7A, BIRC2, FAM89A, SSPN, EXOC3L2, CKB, SPTLC2, PGRMC1, API5, MEGF10,
PGAP3, CDH20, CISD3, TAS2R4, THAP11, ARPC1A, GATD3, RPGRIP1, ILDR1, PLAAT5, IL1RAPL1, ADAM15, KMT5B, H2AZ1, COL28A1, MRPS12, TNFSF13B, NASP, CCDC191, CFL1, ZNF678, SEC61B, PDE11A, FTH1, CAPZA2,
LDHB, TELO2, MEN1, GTF3C5, EPHX2, BORCS7, LRP11, ARL6IP5, ARPC5, VWA5A, PTDSS1, ZGPAT, SNAI1, DHX40, CACNB1, CANT1, VILL, LAMB1, EIF3D, HNRNPA1, RBFA, STXBP2, GIPC1, C4orf36, RHOU,
ACADM, TARS3, RPL29, HEBP1, VDAC1, GPALPP1, CPNE5, ALKAL1, ZNF99, C17orf113, MAP3K6, DUSP13B, PDE1A, TNFRSF11B, LIPT2-AS1, SPDYE16, SPAG7, PRDM7, ABO, XKRX, THPO, DUSP2, PNLIPRP1, ZBTB12, BHLHA15,
ZEB1, LRCH2, CCDC159, CXCL1, DNAJB7, GPR183, FAM163A, UPP2, KCNH1, RIPPLY2, G0S2, MIXL1, CDH9, FAM24B, B9D2, TYMP, PRDX4, STK38L, SFR1, ATPSCKMT, SERTAD3, JPT1, RPL10, NOB1, CLIC1,
BRWD1, GDI1, RPL7, CCDC66, CMTM1, DENND2D, H2AC14, CYB561, NQO2, EVA1B, CUL4A, BLTP3B, PRDX1, RAB13, FASTKD4, ZNF256, COQ6, MED27, CD276, ATP6AP2, CNIH4, CCNJL, RPS14, PIK3C3, FAM111A,
TWF1, RPP14, RNF215, SERINC3, ZNF684, TMEM41B, STIL, SNU13, SLC45A1, WASHC1, SRP19, TBC1D2, LAMA5, QPCT, C22orf23, MRPL2, IL15RA, C5orf24, LDHA

Set: DDAH2
dimethylarginine dimethylaminohydrolase 2. This gene encodes a dimethylarginine dimethylaminohydrolase. The encoded enzyme functions in nitric oxide generation by regulating the cellular concentrations of methylarginines, which in turn inhibit nitric oxide synthase activity. The protein may be localized to the mitochondria. Alternative splicing resulting in multiple transcript variants. [provided by RefSeq, Dec 2014] (NCBI Entrez Gene Database, 23564)
